# Tazarotene_NCI-H460

Organism: Homo sapiens
Source: Harmonizome dataset Tahoe Therapeutics Tahoe 100M Perturbation Atlas
Set type: drug perturbation
Association: gene-drug perturbation associations by differential expression of gene following drug perturbation
Measurement: gene expression by RNA-seq

Tazarotene perturbation in NCI-H460 cell line (Tahoe Therapeutics)

Increased expression (100):
- CD55 (CD55 molecule (Cromer blood group))
- FN1 (fibronectin 1)
- PDE3A (phosphodiesterase 3A)
- IGFBP3 (insulin like growth factor binding protein 3)
- VIM (vimentin)
- P4HB (prolyl 4-hydroxylase subunit beta)
- WARS1 (tryptophanyl-tRNA synthetase 1)
- TMSB10 (thymosin beta 10)
- FTH1 (ferritin heavy chain 1)
- DPP10 (dipeptidyl peptidase like 10)
- P3H2 (prolyl 3-hydroxylase 2)
- SOX4 (SRY-box transcription factor 4)
- HLA-B (major histocompatibility complex, class I, B)
- CDH13 (cadherin 13)
- PLCB1 (phospholipase C beta 1)
- EGR1 (early growth response 1)
- AKAP12 (A-kinase anchoring protein 12)
- PCBP1 (poly(rC) binding protein 1)
- KIAA0825 (KIAA0825)
- NCKAP5 (NCK associated protein 5)
- SLC25A6 (solute carrier family 25 member 6)
- SOX6 (SRY-box transcription factor 6)
- IFIH1 (interferon induced with helicase C domain 1)
- DNER (delta/notch like EGF repeat containing)
- TNFAIP3 (TNF alpha induced protein 3)
- PHLDA1 (pleckstrin homology like domain family A member 1)
- ESM1 (endothelial cell specific molecule 1)
- OASL (2'-5'-oligoadenylate synthetase like)
- SEMA3D (semaphorin 3D)
- SERPINE2 (serpin family E member 2)
- STC1 (stanniocalcin 1)
- CITED2 (Cbp/p300 interacting transactivator with ED-rich tail 2)
- PRSS23 (serine protease 23)
- RPL35A (ribosomal protein L35a)
- THSD4 (thrombospondin type 1 domain containing 4)
- SCN3A (sodium voltage-gated channel alpha subunit 3)
- GRB10 (growth factor receptor bound protein 10)
- HMGA2 (high mobility group AT-hook 2)
- DDX60 (DExD/H-box helicase 60)
- DLGAP1 (DLG associated protein 1)
- RIGI (RNA sensor RIG-I)
- SCD (stearoyl-CoA desaturase)
- MAF (MAF bZIP transcription factor)
- IGF2 (insulin like growth factor 2)
- INHBA (inhibin subunit beta A)
- NEFL (neurofilament light chain)
- RBMS3 (RNA binding motif single stranded interacting protein 3)
- KCNMA1 (potassium calcium-activated channel subfamily M alpha 1)
- IL6 (interleukin 6)
- HLA-A (major histocompatibility complex, class I, A)
- RHOB (ras homolog family member B)
- LSAMP (limbic system associated membrane protein)
- PFN1 (profilin 1)
- LGALS3BP (galectin 3 binding protein)
- CUX1 (cut like homeobox 1)
- SLC16A6 (solute carrier family 16 member 6)
- PCDH9 (protocadherin 9)
- NTN4 (netrin 4)
- FAM107B (family with sequence similarity 107 member B)
- ZFHX3 (zinc finger homeobox 3)
- PDE1A (phosphodiesterase 1A)
- RAD51B (RAD51 paralog B)
- HDAC9 (histone deacetylase 9)
- SVIL (supervillin)
- KCNE4 (potassium voltage-gated channel subfamily E regulatory subunit 4)
- GANAB (glucosidase II alpha subunit)
- STEAP1B (STEAP family member 1B)
- PTPRH (protein tyrosine phosphatase receptor type H)
- PBX1 (PBX homeobox 1)
- MYC (MYC proto-oncogene, bHLH transcription factor)
- ENO2 (enolase 2)
- CEMIP (cell migration inducing hyaluronidase 1)
- S100A6 (S100 calcium binding protein A6)
- ADGRG1 (adhesion G protein-coupled receptor G1)
- CTNND2 (catenin delta 2)
- FST (follistatin)
- DHRSX (dehydrogenase/reductase X-linked)
- RAB31 (RAB31, member RAS oncogene family)
- HMGA1 (high mobility group AT-hook 1)
- LOC102724023 (glutamine amidotransferase class 1 domain containing 3B)
- SERPINE1 (serpin family E member 1)
- PCDH15 (protocadherin related 15)
- GABRE (gamma-aminobutyric acid type A receptor subunit epsilon)
- SOX9 (SRY-box transcription factor 9)
- RAB5B (RAB5B, member RAS oncogene family)
- SHANK2 (SH3 and multiple ankyrin repeat domains 2)
- C1D (C1D nuclear receptor corepressor)
- SMOC1 (SPARC related modular calcium binding 1)
- MTHFD1L (methylenetetrahydrofolate dehydrogenase (NADP+ dependent) 1 like)
- NXPH4 (neurexophilin 4)
- PAPPA2 (pappalysin 2)
- RBFOX1 (RNA binding fox-1 homolog 1)
- ZFP36L1 (ZFP36 like 1 zinc finger CCCH-type)
- PLOD1 (procollagen-lysine,2-oxoglutarate 5-dioxygenase 1)
- TNRC6C (trinucleotide repeat containing adaptor 6C)
- SLCO1C1 (solute carrier organic anion transporter family member 1C1)
- FSTL4 (follistatin like 4)
- ZMIZ2 (zinc finger MIZ-type containing 2)
- RBM47 (RNA binding motif protein 47)
- GPRIN3 (GPRIN family member 3)

Decreased expression (100):
NAMPT, ASPH, TXNRD1, GAPDH, EFNA5, GRAMD1B, CDH11, HSP90B1, TRIO, PDE10A, CXCL8, GDA, NPM1, GBE1, MYOF, NEK7, RTN4, HSPA5, LIMCH1, HSP90AB1, TFPI2, HNRNPA2B1, SLC2A3, TM4SF1, RPS2,
NAP1L1, EPB41L3, HSP90AA1, KYNU, COL8A1, TNPO1, PABPC1, CRIM1, RGS2, COL4A5, NRCAM, PRRC2C, FLNB, HSPD1, PSD3, SPOCK1, SPTBN1, MCL1, DOCK4, ITGB1, MFF, DYNC1H1, TAF1D, CANX, RBM39,
PGK1, TGFBR1, KTN1, CLTC, PTGR1, AGFG1, HNRNPU, LAMC1, FNDC3B, CTSC, MDM2, PLCB4, ERRFI1, DDX3Y, ESYT2, PPFIBP1, ENAH, USP34, EZR, SRGN, ELL2, EIF1, RPS6, EIF4A1, CENPF,
RAB3B, ANKRD28, TPR, PTPN12, ABL2, DST, NUCKS1, SPAG9, KMT2C, LUC7L3, EIF3A, BASP1, MAN2A1, UBC, DNAJC5, USP9X, SFPQ, ARHGAP29, ANXA1, AKT3, PUM2, TPM3, MATR3, XPO1, FTL
